Organism: Homo sapiens
Source: Harmonizome dataset LINCS L1000 CMAP Signatures of Differentially Expressed Genes for Small Molecules
Set type: small molecule perturbation
Association: gene-small molecule associations by differential expression of gene following small molecule perturbation
Measurement: gene expression by L1000 assay

Increased expression (94):
- 1060P11.3
- ADAMDEC1 (ADAM like decysin 1)
- ADH1B (alcohol dehydrogenase 1B (class I), beta polypeptide)
- ADIRF (adipogenesis regulatory factor)
- ANPEP (alanyl aminopeptidase, membrane)
- ANXA4 (annexin A4)
- AQP1 (aquaporin 1 (Colton blood group))
- ARHGDIA (Rho GDP dissociation inhibitor alpha)
- ARL4C (ARF like GTPase 4C)
- ASPM (assembly factor for spindle microtubules)
- ASS1 (argininosuccinate synthase 1)
- BCAM (basal cell adhesion molecule (Lutheran blood group))
- BEX1 (brain expressed X-linked 1)
- BUB1B (BUB1 mitotic checkpoint serine/threonine kinase B)
- CASP1 (caspase 1)
- CASP10 (caspase 10)
- CCR2 (C-C motif chemokine receptor 2)
- CD24 (CD24 molecule)
- CD44 (CD44 molecule (IN blood group))
- CD93 (CD93 molecule)
- CES2 (carboxylesterase 2)
- CFB (complement factor B)
- COG7 (component of oligomeric golgi complex 7)
- CRABP2 (cellular retinoic acid binding protein 2)
- CRYBG1 (crystallin beta-gamma domain containing 1)
- CSTA (cystatin A)
- CTNND1 (catenin delta 1)
- DAPK1 (death associated protein kinase 1)
- DCAF10 (DDB1 and CUL4 associated factor 10)
- DEPP1 (DEPP autophagy regulator 1)
- DHRS3 (dehydrogenase/reductase 3)
- DIPK1A (divergent protein kinase domain 1A)
- DPP4 (dipeptidyl peptidase 4)
- DPYD (dihydropyrimidine dehydrogenase)
- EHF (ETS homologous factor)
- EPAS1 (endothelial PAS domain protein 1)
- FGFR2 (fibroblast growth factor receptor 2)
- FGFR3 (fibroblast growth factor receptor 3)
- FUT1 (fucosyltransferase 1 (H blood group))
- GMPR (guanosine monophosphate reductase)
- GNAQ (G protein subunit alpha q)
- H1-2 (H1.2 linker histone, cluster member)
- H2AC6 (H2A clustered histone 6)
- H2AC8 (H2A clustered histone 8)
- H2BC12L (H2B clustered histone 12 like)
- H2BC5 (H2B clustered histone 5)
- H2BC7 (H2B clustered histone 7)
- H2BC8 (H2B clustered histone 8)
- H2BC9 (H2B clustered histone 9)
- H3C10 (H3 clustered histone 10)
- HOXD1 (homeobox D1)
- INSM1 (INSM transcriptional repressor 1)
- INTS8 (integrator complex subunit 8)
- ITGB4 (integrin subunit beta 4)
- JAG1 (jagged canonical Notch ligand 1)
- JAG2 (jagged canonical Notch ligand 2)
- JUP (junction plakoglobin)
- KCTD12 (potassium channel tetramerization domain containing 12)
- KIF14 (kinesin family member 14)
- KLF4 (KLF transcription factor 4)
- LAMP3 (lysosome associated membrane protein 3)
- MYBL1 (MYB proto-oncogene like 1)
- NEK2 (NIMA related kinase 2)
- NELL2 (neural EGFL like 2)
- OLFM1 (olfactomedin 1)
- OLFM4 (olfactomedin 4)
- PCK1 (phosphoenolpyruvate carboxykinase 1)
- PDGFD (platelet derived growth factor D)
- PECAM1 (platelet and endothelial cell adhesion molecule 1)
- PLA2G4A (phospholipase A2 group IVA)
- PLEKHF2 (pleckstrin homology and FYVE domain containing 2)
- PLK1 (polo like kinase 1)
- PRKAR2B (protein kinase cAMP-dependent type II regulatory subunit beta)
- PTK2B (protein tyrosine kinase 2 beta)
- PXN (paxillin)
- PYCARD (PYD and CARD domain containing)
- RASGRP1 (RAS guanyl releasing protein 1)
- RCAN2 (regulator of calcineurin 2)
- RGS5 (regulator of G protein signaling 5)
- SERPINA3 (serpin family A member 3)
- SERPINB2 (serpin family B member 2)
- SIRPA (signal regulatory protein alpha)
- SLC3A1 (solute carrier family 3 member 1)
- SOCS2 (suppressor of cytokine signaling 2)
- SUPV3L1 (Suv3 like RNA helicase)
- SUSD4 (sushi domain containing 4)
- SYBU (syntabulin)
- SYNPO (synaptopodin)
- TNFRSF21 (TNF receptor superfamily member 21)
- TNNT1 (troponin T1, slow skeletal type)
- TPBG (trophoblast glycoprotein)
- TRAPPC6A (trafficking protein particle complex subunit 6A)
- TSPAN12 (tetraspanin 12)
- ZNF91 (zinc finger protein 91)

Decreased expression (77):
STT3A LIMCH1 COL4A1 BAG2 PLOD2 CXCL1 EGR3 SC5D CXCL8 STC2 TBC1D4 PRKAR1A GSTT1 PCBP2 ASPH ANXA6 HBB VCAN RGS4 MFAP2 TFF3 ENO1 PTPRM MSRB2 CHPT1
ATP1B1 CTSB HOMER1 EFS SLC43A3 RCAN1 KRT7 COL5A2 AKT1 BST2 HNRNPDL COL4A2 CDH2 RBMS1 SGCB DUSP4 COL14A1 TIMM8B IDI1 TNFRSF10B IGFBP3 ODC1 WIF1 CXCL13 DUSP6
TPM1 ADAMTS1 CSRP1 SERPINE2 ID4 SCD AK2 FN1 CCN1 ITGB5 PAICS CCN2 SLC16A7 PEBP1 PDIA6 PRDX2 ETV1 FBN1 HMGA2 TCN1 CDK5R1 LTBP3 ATP6V1D BCAT1 KRT23
RAB31 SLC19A2

Gene set: BRD-K94176593_-666_NPC_24.0_h_10.0_um
